Organism: Rattus norvegicus
Source: Enrichr library DrugMatrix
Set type: genes differentially expressed in rat or human cells and tissues after a compound
Resource: https://ntp.niehs.nih.gov/drugmatrix/

Up-regulated or higher (334):
Abcb11, Abcc6, Abhd14b, Abhd8, Acaa1b, Acaa2, Acadl, Acadm, Acads, Acadvl, Acat1, Acox1, Acsl1, Acsl4, Acsm2, Acyp1, Adh1c, Adh4, Adi1, Adora3, Auh, Aifm1, Aig1, Ak2, Ak3,
Akr1c14, Akr1d1, Alb, Aldh3a2, Amacr, Apoa1, Apoe, Apoo, Arf5, Arg1, Asgr2, Atp5mc1, Atp5mc3, Atp5pb, Azgp1, Baat, Bckdhb, Bet1, Bfar, Bmp1, Bri3, Bsg, C5l1, C9, Ca3,
Ca5a, Calm2, Calm3, Canx, Cbr4, Ccdc126, Ccs, Cdo1, Ceacam1, Cebpa, Cela1, Ces1c, Cfi, Churc1, Cldn3, Clk3, Clk4, Clu, Cmbl, Cmc1, Col18a1, Copb2, Copz2, Cox5a, Cox7a2l,
Cp, Cpq, Cpt1a, Cpt2, Crot, Csad, Cyb5a, Cycs, Cyp2a2, Cyp2e1, Cyp2f4, Cyp3a18, Cyp3a23-3a1, Cyp8b1, Ddc, Diaph1, Dmac1, Dnaja2, Uox, Dpp4, Dpyd, Dpys, Dram2, Echdc2, Echs1,
Eef2, Ehhadh, Ei24, Emc3, Enpp2, Ephx2, Erp29, Exosc4, F10, Fabp1, Fabp7, Fads1, Fads2, Fah, Fahd1, Fahd2a, Fbp1, Fcgrt, Fth1, Galnt11, Gamt, Gbe1, Gclm, Ghdc, Gjb1,
Glod5, Glyatl2, Grpel1, Gsta2, Gsta3, Gtf2h5, H1f0, Haao, Hacl1, Hadh, Hadhb, Havcr1, Herpud1, Hexa, Hibadh, Hmga2, Hnrnpm, Hsd17b10, Hsd17b2, Hspe1, Ilk, Inpp5f, Irf7, Isca1, Isca2,
Jade1, Kdelr1, Klf15, Klf9, Klkb1, Kmt2b, Lamtor2, Lamtor4, Lcat, Ldha, Ldhal1, Lhpp, Lias, LOC679725, Lrp11, Lrpap1, Lsm5, Mbl1, Mdh2, Med21, Metap1, Mgmt, Mlycd, Mpnd, Mrpl14,
Mrpl15, Mrpl28, Mrpl32, Mrpl9, Mrps16, Mrps23, Mrps25, Mrps33, Mrps35, Mrps5, Mst1, Mtarc1, Mtarc2, Myh9, Naxd, Naxe, Ndufa10l1, Ndufa3, Ndufa5, Ndufb10, Ndufb7, Ndufv2, Nedd4, Nedd8, Ninj1,
Nipsnap3a, Nit1, Nlgn2, Nme2, Nob1, Nop53, Npc2, Npm1, Nptxr, Nrbp2, Nudt7, Nupr1, Oas1k, Orm1, Osgep, Otc, Park7, Pbld1, Pcca, Pcmtd2, Perp, Pgcka1, Pgk1, Pgrmc1, Pgrmc2,
Pitpnb, Plbd2, Pmpca, Pnpla2, Pop5, Popdc2, Prdx1, Prdx2, Psma1, Psma4, Psma5, Psmb10, Psme1, Ptgr1, Pxmp4, Pyroxd2, Qprt, Rbp1, Rcl1, Rdh5, Rdh7, Reep6, Retsat, RGD1561181, RGD1564906,
RGD1565157, Rnase4, Rnf130, Rpl10a, Rpl12, Rpl23, Rpl39, Rps10, Rps11, Rps15, Rps17, Rps19, Rps20, Rpsa, Rsl1d1, Samm50, Sc5d, Sccpdh, Sdf4, Sdhb, Sdhd, Selenbp1, Selenop, Selenow, Serpina10,
Serpina3m, Shmt2, Slc10a1, Slc22a1, Slc22a18, Slc22a7, Slc25a10, Slc25a20, Slc25a33, Slc27a2, Slc2a2, Slc37a4, Slc38a4, Slc44a4, Slc4a2, Smad5, Smpdl3a, Sorbs1, Spcs3, Spp2, Srsf11, Stard10, Stat2, Stbd1, Stmp1,
Stradb, Suclg1, Sult1b1, Sult1e1, Tacr1, Tars1, Tbca, Thnsl2, Thrap3, Timm10, Tmbim6, Tmem14c, Tmem205, Tmem223, Tmt1a, Tor1a, Trap1, Trappc1, Trim5, Tuba1b, Txnip, Ube2b, Ube2l6, Usp18, Vamp4,
Vdac2, Vnn1, Vrk3, Wbp1l, Wdr11, Wfdc2, Xylb, Zfp260, Zfp354a

Down-regulated or lower (266):
Degs1, Mgst1, Rps7-ps20, Manf, Fetub, Psmd2, Atp6ap2, Sumo3, Glul, Ppp1r3c, Ddx6, Uso1, Pnrc1, Ugdh, Prkd3, Rab5if, Pum3, Papss2, Msmo1, Kynu, Tsku, Tst, Ebpl, Adora1, Slc25a30,
Plpp3, Ttc13, Mrps7, Akap4, Gc, Fam91a1, Fbxo9, Ibsp, Ran, Slc39a8, Ugt2b15, Creld2, Psma6, Ufsp2, Map2k5, Rbis, C4bpb, Tspan31, P4hb, Pecr, Sod1, Abtb2, Mogs, C3, Atp1b1,
Dync1li2, Cyp51, F5, Rpl29, Cyp2c11, Uqcrh, Aadat, LOC302085, Rarres2, Apcs, RT1-Da, G6pc1, Larp4b, Rps3a, C1qa, Sub1, Vegfa, Cisd1, Ubl3, Cxcl12, Plk2, Myd88, Lage3, Pgap6, HSD3B,
Tmpo, Bach1, Tmem147, Cideb, Icam1, Pcbp1, Banf1, Eif5, Serpind1, Cstb, Acss2, Cyp2c6, Zfp36l1, Atp5mc2, Serp1, Tram1, Adtrp, Os9, Serf2, Osgin1, Nrep, Rrp7a, Sult1a1, Gda, Acly,
Wsb2, C1qb, Inhbe, Prph, Lman1, C2, Psmb7, Anapc5, Aldh6a1, Ltbp4, Hao2, Rnf10, Pabir1, Dlc1, Col4a5, Cops9, Pdia3, Pon1, Lipc, Cyp7a1, Apoc1, Pacc1, Cpn1, G0s2, Nfib,
Slc40a1, Atp6v0b, Ppa1, Pigr, Rcbtb2, Snrnp25, Axin1, Swi5, Mat1a, Dst, Gstm1, Srd5a1, Atp5f1a, Fgb, Eif2s1, Fbxw5, Ssr3, Sptbn1, Comt, Upb1, Ebp, Psmc2, Pck1, Vtn, Mvd,
Fbxo7, Pts, Akr7a3, Kcna2, Inpp5b, Pttg1ip, Tmem97, S100b, Ndufb5, Nr0b2, Hnrnpk, Tmed7, Fasn, Adipor2, Mtch2, Ftcd, Snx3, Itih3, Apoa5, Ccdc47, Copz1, Cd302, Insig2, Avpr1a, Rbm25l1,
Clpx, Tyrobp, Tcp1, Cpb2, Atp6v1c1, St3gal6, Gabarap, Nit2, Decr1, Hspa5, Creg1, SULT1C1, Slc6a18, Dus1l, Ethe1, Acta2, Pgam1, Sult2a1, Cd14, Tubb5, Slc25a25, Rpl10, Dohh, Aox1, Tmem176a,
Sert1, Bmal1, Man1a1, Arl8b, Eif4g2, Apoa2, Rbm8a, Lrp1, Srsf5, Rbbp7, Abhd17c, Secisbp2l, Cyp1a2, Emc10, Cyp2c22, Smpd1, Serpina3n, Ltap1, Etfb, Zfp280d, CES5, Hmgn1, Enpp3, Hrg, Psmg1,
Rpl6, Sigmar1, Stac3, Amfr, Tat, Nsdhl, Akr1c3, Stt3b, C17h6orf62-ps1, Gstt3, Insyn1, Cpeb4, Cdh1, Cltc, Mag, Serping1, Tmed9, Adss2, Maob, Tubb4b, Pmvk, Hp, Gck, Pemt, Hal,
Cd74, Wdr83os, Eef1b2, Pdia4, Smim14, Tfrc, Mrfap1, Fkbp11, Acox2, Prodh2, Optn, Gk, Dnmt1, Pah, Esd, Cavin3

Set: Bis(2-Ethylhexyl)Phthalate-1000 mg/kg in Corn Oil-Rat-Liver-1d
